Gene set: Dydrogesterone
Species: Homo sapiens
Database: Enrichr library LINCS L1000 Chem Pert Consensus Sigs
Set type: genes differentially expressed after treatment with a drug or compound
Resource: https://maayanlab.cloud/sigcom-lincs/#/Download

Up-regulated or higher (248):
CXCL12, LBP, PROM1, SLPI, CXCL8, ADGRG6, VTCN1, KCNK12, TNNI2, TMEM45A, ANXA10, CDH5, CITED2, RGS1, STARD7, LAMP5, GNG11, LEPR, CIAPIN1, LMO2, PLIN2, MGAT2, TGFBR3, KRT10, ZIC1,
G0S2, PLK1, HPRT1, CDKN2C, LCN2, KRT14, NR4A2, FERMT2, RDX, LAMA4, PRKACB, ZCCHC24, WDR43, ITM2A, S100P, GMFB, TXNDC9, TSPAN13, HSD17B2, PNKP, EEF1D, PLIN1, CKLF, SAMD4A, ID1,
KRT23, STARD13, ARHGAP29, PITPNC1, LUM, LOX, PLAT, SLC22A1, PXDN, NID1, PRKAG2, CD69, MT1X, ADIRF, PRB3, DLD, SCUBE2, TAGLN, BTG3, MXRA8, WIPI1, MMP7, IGFBP4, MNAT1, PIP,
KRT17, PTGER2, EEF1E1, CD93, AKAP12, ITPRID2, TCN1, MCAM, TACSTD2, HBB, PTPRM, BAHCC1, SRPX, CRIP2, WWTR1, DOCK4, MPDZ, DLC1, LY6D, CYBA, TBCB, OLFML3, NKG7, XPNPEP1, BYSL,
TUBB6, CRISP3, POSTN, COTL1, CHMP6, ZNF423, MATN2, SRGN, GPI, KRT19, RCN2, SORL1, TFF1, CRISPLD2, LAMB1, CSRP1, RGS4, ALDH1L1, ESR1, HOXC10, TMEM204, MUC16, DDX21, SRSF6, CLEC11A,
TWSG1, HOXC6, HBEGF, ABCA8, CHSY1, CBFB, LGALS1, PIK3R1, GLDC, EVI2A, PROS1, ANP32E, FGF1, KRT16, HTRA1, PCNA, CNPY3, HADHB, S100A2, IGFBP1, FABP5, RPL36, MFAP3L, CXCL14, RBP4,
BAG5, FXYD5, CTSW, CST7, PRB4, PLAAT3, S100A9, SH3YL1, VAMP5, NID2, TYMS, FAHD2A, SACS, SLC25A15, PTPRCAP, CX3CR1, HOMER1, THBS1, ADD3, SDC1, KCNJ16, F2R, LHFPL6, EIF3K, ITGA4,
GABRP, CDK6, PLS3, CRYAB, ARMCX2, STK10, RPS5, CERK, CCN2, ACTA2, CASP4, SRM, GATM, RPP40, FST, NELL2, ATIC, ANXA3, MOK, DKK1, TMEM47, CALCA, VNN1, POLR2I, COL3A1,
RNF128, RCAN1, PXMP2, MACF1, OGFRL1, TFPI2, GZMA, PLXNC1, SCGB2A1, SRPX2, NMT2, ARMCX3, CLEC2B, FABP4, POGLUT2, TM4SF1, STUB1, CYP1B1, KRT7, IGHMBP2, SCGB2A2, TIMM9, ICAM2, TMT1A, SUV39H1,
CYTL1, PFKFB3, ZBTB1, RRS1, ALDH1A3, FHOD1, FZD6, LDB2, CD96, IL16, NUP93, CCNG1, NOLC1, STC2, IDH2, ADAM10, F2RL1, LRRC17, WNT5A, HSPA2, CDCA4, TMEM185B, TEK

Down-regulated or lower (243):
ACOX2 ACSL3 ADAMDEC1 ADAP1 ADH5 AHCYL2 AKR1B10 ALDH2 ALDH3A1 ALDH3A2 ALOX15B AMIGO2 ANKRD10 AOC1 APBB2 APLP2 ATP6V1A ATP6V1D BAD BCL11A BEX1 BIK BLNK BSG BTG2
C1S C2CD5 CA4 CASP2 CCDC28A CCL18 CCNG2 CCR1 CD177 CD200 CD209 CD52 CD84 CEACAM5 CEACAM6 CEACAM7 CERS6 CES1 CETN2 CHMP4A CKB CLCA4 CNOT4 CNTNAP2 COCH
COL7A1 CPM CSF2RB CST3 CTSS CWH43 CXCL10 CXCL13 CXCL9 CYBB DCLK1 DDIT4 DENND4C DHCR24 DHCR7 DHRS9 DLK1 DMXL1 DMXL2 DNAJA1 DRC9 E2F2 EIF1AY EIF2AK1 EIF5A
ENPP2 EPS8 ERG28 ETNK1 FADS2 FAIM2 FDPS FGF13 FUCA1 FZD5 G6PD GADD45A GALNT11 GALNT12 GAS6 GCLC GGH GGPS1 GLUL GNAS GPA33 GRB7 GRIA2 GRN GSTP1
GUK1 HERPUD1 HLA-B HLA-DQA1 HMGCR HMGCS1 HMGN5 HS3ST2 IDH1 IDI1 IFI27 IGFBP2 IGFBP5 IGSF6 IL18 INAVA INSIG1 IRS2 KCNN4 KDM5D KDM7A KLF4 KLHL24 KLK10 KLK11
KYNU LAMTOR3 LEFTY1 LGR5 LRRC37A3 MAP7 MCOLN1 MKRN1 MLF2 MMP12 MMP9 MS4A1 MS4A12 MS4A6A MSMB MSMO1 MUC5B MXI1 MYB MYCN NAPA NDFIP1 NEU1 NFKBIB NOX1
NPIPA1 NPL NPTX2 OAS1 OAZ2 PARM1 PCP4 PELI1 PIP5K1B PLA2G2A PLA2G7 PLD3 PLXNA2 PNOC PNRC1 PRSS8 PSAP PSMB8 PSMD3 PTPRO R3HDM4 RBBP5 RBM47 REEP1 RELB
RIPOR2 RNASE1 RND3 RNF123 RPS4Y1 RUBCNL RXRA S100A14 SCD SELENOP SELL SERINC5 SERPINA1 SFTPA2 SFTPB SH3BGRL SH3GLB2 SHTN1 SIAH2 SLC12A2 SLC16A1 SLC1A3 SLC26A3 SLC27A3 SLC6A8
SLC7A8 SNX10 SOX11 SQLE SRC SREBF2 ST14 ST6GAL1 STK38L STMN2 STX3 TAGLN2 TAP1 TARP TDP2 THY1 TMEM176B TMEM35A TMPRSS2 TMSB15A TNFSF10 TNIP1 TNS3 TOX3 TPPP3
TPSAB1 TPSB2 TRAFD1 TRIM36 TRIM37 TRIM38 TSC22D1 TSPAN7 TSPAN8 TXNIP UBXN2B UGDH WASHC4 WDR7 ZG16 ZNF430 ZNF589 ZNF91
